Phentermine
Homo sapiens, Enrichr library LINCS L1000 Chem Pert Consensus Sigs

Set type: genes differentially expressed after treatment with a drug or compound
Resource: https://maayanlab.cloud/sigcom-lincs/#/Download

Up-regulated or higher (244):
P2RY13, SAP18, CD9, NIPSNAP1, RUBCNL, ID3, DIRAS3, ENC1, ALOX5, ITGB1BP1, CAP2, HLTF, RHOB, TIAM1, ACO1, IL2RG, PLBD1, RNF128, BHLHE41, NCAM1, MYB, MAF, IGFBP2, IKZF1, PLOD2,
CDC42EP3, TSC22D1, ARG1, UCHL1, CETN2, EFNB2, SET, GATM, S100A2, EHD4, IFI44L, PTPRO, TGFBR2, ANXA3, SRC, CLEC4A, SSX2IP, TACSTD2, STC1, CD2, SPP1, CST7, ERAP2, GNA11, TUBA4A,
RFC2, CD69, VDAC1, APBB2, CD44, SFTPA2, PLAA, FCGR3B, SIRT3, GALNT3, LRIG1, EIF3K, CTBP2, DHFR, NR3C1, NUSAP1, IFIT1, PFKP, KCNJ16, LCP1, CHPT1, KCTD12, CHI3L1, EPHA4, LTF,
TNFRSF9, OLFM4, NMU, CCL20, CCNA2, DHRS11, PFKL, G0S2, AUTS2, GPM6A, SORBS1, AKAP7, RNF167, AOC1, TRAPPC10, GDI2, NFATC4, IL6ST, BPI, MMP9, KRT18, MYOF, SPINT2, TCN1, COQ8A,
CXCL5, CD48, NDNF, RASGRP1, FCER1A, SORD, JCHAIN, CXCL13, TLR1, XCL1, NPC2, LSP1, NRP1, CYBB, SLC3A1, ATP8A1, TREM1, FYB1, KIF20A, FAM111A, CLEC7A, RAD51C, ALAD, CEACAM8, GCA,
TAF1, SOX9, RIPK4, FCN1, C7, PCDH9, TGFBI, MMP12, S100A10, PIGK, IQGAP2, S100A9, ALOX5AP, PSIP1, CEP55, EPHX2, FLNA, CKB, PKM, NDRG1, ARAP2, CDC42EP4, NFATC3, ODC1, DOP1B,
CPE, CDH1, CDC42, LTA4H, GPR183, IGSF6, YBX3, CYLD, BCL11B, ITGAM, TFPI2, SERPINA1, PPP1R13B, PPM1H, HEBP1, SULT1C2, TPSB2, SMAD1, SCML1, DEFB1, RNF43, SERPINE2, MLPH, CHIT1, TPSAB1,
NQO1, PTTG1, FHOD3, ATP6V1D, PIK3CA, HLA-DQA1, SLC25A14, CAPZB, RACGAP1, ZEB2, UFM1, SUMO3, CLEC5A, QPCT, FERMT1, IL7R, PLGRKT, UBE2G2, RPH3AL, LILRA2, AK4, NELL2, RBM47, LMO4, P3H2,
MAP3K5, CEP70, CHD7, POLR2I, DEFA4, MCTP1, CDH17, PSTPIP2, BCL2A1, LY75, SLC37A4, GPM6B, CPA3, TRMT5, CSGALNACT1, ZW10, CANT1, HDHD3, CITED2, LEF1, DCTN4, MGAM, MYCL, MMP8, CORO1C,
PAK1, TNIK, ACSM3, OTULINL, ARFGAP3, TGFB1, TTC3, RASA4, CCL4, ZBTB18, GOLM1, ZNF432, PDP1, TTC39A, AKT3, ACTN1, RNASE6, STEAP1, CLC

Down-regulated or lower (244):
CEACAM5, CYP26B1, SAT1, BAX, RASGRP3, RAB33A, ACVR1, IARS2, FNBP1, TAGLN, GOLGA8H, S100P, AICDA, SVEP1, SEMA6A, TIMP3, RAMP1, P3H1, MUC5B, SERPINF1, AGTR1, SLC2A10, SSPN, ISOC1, TMT1A,
SPRED2, EDEM1, ABCC5, EMP1, SLC35G2, DST, DCLK1, STK10, KRT23, HYOU1, CLEC3B, CD58, GDF15, LIMS1, CALHM2, FKBP1B, CILP, PIEZO2, EMX2, OSR2, FAP, COL11A1, TFF1, GULP1, ATF3,
KRT14, PRSS12, ADCY9, NME3, AKR1C2, CYB5R2, GPRC5A, NID1, PDGFRL, TIMP1, KDSR, PPARG, FBXL12, AHNAK, DNAJA3, FBLN2, FZD10, PLSCR4, MSLN, CSK, ADGRG2, MAGED2, HMOX1, SQOR, PIM1,
KYNU, PLAAT3, SSH3, CLDN4, CYP1B1, NPY1R, NUDT9, COMP, NFE2L1, DOCK9, SNAP25, MAST4, UGT2B28, FABP4, OXA1L, SCD5, MBOAT7, DDIT3, KRT7, COL3A1, MAFG, CD36, ABCC1, CDC20, GMDS,
MEOX2, ENPP1, COL10A1, SELENOP, RBPMS, SYT1, RAB29, PCOLCE, ABHD4, SERPINA5, BGN, DNMT3B, EEF1A2, TAP1, FUT1, NPAS2, MGLL, ELK3, CRABP2, TCF7L1, PROM1, ST3GAL1, STAB1, HSD17B2, PDGFD,
MFAP2, ERBB3, ABLIM1, CTSK, MTUS1, DRAM1, SFRP1, IER5, CDK2AP1, RFTN1, RTN2, SERPINB3, TFRC, ISYNA1, CEBPB, ARHGEF40, TFPI, PELI1, ETNK1, CUL4A, PXDN, PITPNC1, SLC19A2, CFH, RAB8A,
CCN2, DKK2, SEL1L3, UBR4, L1CAM, PRKAR1A, MFAP5, FN1, CD163, THBS2, CDKN1A, DDX21, ARMCX3, PSCA, SPINK2, OPHN1, CLU, ISLR, SLC17A9, A2M, HYAL1, SLCO3A1, PLAT, OTUB1, VPS13C,
CASP10, PLSCR3, TFAP2C, ISG20, RGS5, SLC1A1, OLFML2A, ALDH1A1, SWAP70, DNAJB6, MMP11, ASPN, TNFRSF10B, HMGCS1, SH3BGRL, PRRG1, NINJ2, PMP22, SULT1A1, SDC1, FBXO2, SLC27A6, FBN2, MT2A, RET,
GOLGA8A, C2CD5, MANF, APOD, JAM3, ALDH1A3, CIAO3, FGFR1, RNH1, FRY, SPON2, CYP1A1, MAPKAPK2, TRIM22, DCN, ATF5, AKR1C1, SGK1, CREM, GPX1, AKR1C3, OSBPL10, C3, TTYH1, FEZ1,
NOTCH1, IL6, SQLE, RASSF2, RGS16, CHAC1, HOXA11, LMO2, CD55, SERPINA3, THBS1, ASS1, TP53BP2, ACTA2, TRAM1, ICAM2, RABAC1, REV3L, ABCA8
